Perturbed factor: Tet1 (DataSet_11_211)
Organism: Mus musculus
Source: KnockTF
Method: differential expression after knockdown or knockout of a transcription factor or cofactor; direction is not given

Most changed genes, in the source's order (200):
Gfra2, Cnn2, Thbs1, Fndc3c1, Tet1, Hal, A2m, Peg10, Oas2, Eif4g3, Klhl13, Scd1, Cldn6, Sema5b, Skida1, Tgfbi, Slc23a1, Neurod1, Peg3, Igf2, Kdelr3, Krt8, Casp8, Gbp2, Zc3hav1,
Sycp3, Eomes, Hmgn5, Ap1m2, Irgm1, Ca4, Sdr39u1, Cd37, Esrp1, Acta2, Vax2, Acsf2, Gng3, Atp1b2, Rab12, Robo4, Plekha3, Sfmbt2, St8sia6, Cmklr1, Hormad2, Myl7, Tns1, Srgn, Islr2,
Fgf10, Ano9, Adam10, Nt5e, Sesn1, Igsf21, Prtg, Frem2, Ttc9, Peli2, Usp26, Htra1, Msantd5f1, Oat, AU015836, Fam81a, Tmem108, Cldn4, Cntfr, Crtac1, 9330151L19Rik, Rcn1, Grin1, Tgm3, Slc6a1,
Zfyve9, Sccpdh, Gm12070, Soat1, Prmt8, Fam120aos, Ptch1, Tspan7, Kirrel1, Plekha2, C2cd2, Flrt2, Gpx2, Slc1a4, Slc38a5, Gm5617, Arl14epl, Fermt1, Lef1, Bcl11a, Ampd3, Clgn, Ccnjl, BC028528, Fgfbp1,
Tmem92, Ptpmt1, Mtcl3, Steap3, Tagln, Atp2a3, Arap2, Prss8, Frat1, Dppa3, Krt18, Entrep1, Trf, Nr4a2, Slc40a1, Fcgr2b, Mal2, Tppp3, Sgpp1, Pax8, Foxd1, Ptprd, Plekhg1, Anxa3, Apoe,
Sgce, Ppp2r2c, Sack1b, Pltp, Smim14, Crebrf, Slc35c1, Ppic, Rab6b, Epas1, Anpep, Syndig1, Sh3bgrl, Akr1b8, Xaf1, Slc25a24, P2rx7, Six1, Ly6a, Mrps21, Snora70, Dst, Slc4a5, Acaa2, Pip4k2a,
Slc25a20, Cyp2s1, Sdc1, Dgkk, Pik3cd, Ccnd2, Bcorl1, Ca3, Sohlh2, Parp12, Ucma, Krt19, Crabp1, Gpx4, Smoc1, Lgals9, Khdc3, Gli1, Fzd3, Ccl3, Vwa5a, Gldc, Elf4, Ttc39c, B3galnt1,
Nsmaf, Slc7a6, Magohb, Ube2e2, Lima1, Lgals1, Pde9a, Klf12, Prss35, Rnf128, Bmyc, Egln3, Fgfr2, Hopx, Panx1, Abca1, Bcl6b, Dock10, Erlin1, Tbx3, Zfp36, Obox6, Igfbp3, Celsr3, Xylt1
